Organism: Homo sapiens
Source: CM4AI KOLF21J CRISPRi Gene Perturbation Atlas, Harmonizome

Up-regulated genes (212):
CTDSP2, CALML6, HIC1, C9orf57, STAP2, CRTAM, FOXC2, TLR6, TEKT1, CIBAR2, CYP26B1, LMX1A, SLC35B4, EEF1AKMT3, MS4A15, CGB3, TYR, PAX2, OR2J2, PRSS57, TDRD9, LSM2, ASAH2, RGS8, OR2AT4,
NPY2R, TMEM80, LDHC, H3C3, UCHL3, EXOSC6, FNDC8, RDH10, CSF2RB, IL6, CHIC2, SPAG6, KLK4, RASL10B, MYEOV, TMEM219, CD8A, COG3, WNT11, TH, COMP, LOC122526780, EPHB3, FFAR4, OR10A3,
PCBP4, ATP5MF, CDH17, GPR68, PARP3, MYOM3, APOC4, RIMBP2, RFX4, PNMT, IL4R, DOK7, EBF2, A1CF, GH1, PTK6, PHACTR3, SLC46A1, MDFI, ADAM18, ARHGAP40, ATP8B2, MAJIN, CD300LG, APBB1,
PASD1, CCPG1, LYRM9, GABRA5, MRGPRX3, SCNN1B, ADH4, MED18, SERPINB8, APOL6, ABRA, DYTN, ANKRD2, ERVFRD-1, CDRT15L2, TMEM95, ANKRD30A, PMP2, HAS1, OR10K1, RNF224, PIK3IP1, MARCHF10, SLC25A28, DDT,
PCDHGA7, ISL1, PCDHA8, FADD, CIMAP2, PMEL, TYROBP, AXDND1, UQCRC1, CLEC12A, UCP1, DNASE2, USP27X, RAPGEF5, LRRC70, TRIM7, FAM81B, VARS1, WNT7B, GALR2, CCDC34, CNTROB, NAA15, BMP5, ABCB5,
GPR50, CD6, TBX10, UBR5, GCOM1, C8orf90, TSNAXIP1, ITGB7, TDRD5, MINAR2, B3GNT3, GTSE1, PPP2R2A, FBXO47, SQOR, MUCL3, GPR101, HPX, CYP4A22, ABCB11, HMX3, LIX1L, THSD8, F9, ZAR1,
VSIG1, BUB1, CLEC14A, PIK3C2G, AKT1S1, CIROP, FRMD7, TBC1D28, COL6A5, PARVG, GJA10, PPP2R5A, XAF1, NPNT, OR51M1, ABCA8, TBX22, FAIM2, GRXCR2, CYP21A2, MOG, LRRN4CL, TINF2, PIP4K2B, GREM1,
PLAUR, TMEM106B, PAX7, TLE1, PAK1IP1, PPP2R5E, CD3D, PDGFC, ASB5, CDK14, F8A2, SIGLEC15, FOLR3, COMT, CRYGD, PTGS2, COX20, DNAJB13, GIPC3, PLA1A, CENPI, SERPINA11, KPNA2, CLDN16, OR56B2,
RRAD, FAM90A26, VPS51, ZNF98, NXPE4, CES3, FGFBP1, NINJ1, HTATIP2, SGPP2, OTC, OR10AG1

Silenced gene: TRIM35
